# acute myocarditis DOID-3951 mouse GSE35182 sample 802

Organism: Mus musculus
Source: Enrichr library Disease Perturbations from GEO
Set type: genes differentially expressed in disease samples or models against controls
Resource: http://www.ncbi.nlm.nih.gov/geo/

Up-regulated or higher (513):
Psmb9, Fgd2, Pstpip1, Cd300lf, Ifi44l, Tifa, Atf3, Chek1, Wdfy4, Gbp7, Psmb8, Slfn2, Clec4a1, Ch25h, Plec, Psd4, Cd209a, Ms4a4b, Ctsh, Tubb2b, Klrd1, Ddx60, Ptafr, C1qa, Cd200r1l,
Dhx58, Plk1, Psme1, Postn, H3c2, Ifi27, Tlr7, Ncf4, Apol9b, Aif1, Lgals3bp, Sh2d2a, Cytip, Rsad2, Zbp1, Rnf19b, Abcg1, Iigp1b, Hpgds, Dock8, Rps6ka1, Parp14, Scd1, Egr1, C1qc,
Casp3, Cd86, Dtx3l, Stat2, Gm5431, Ucp1, Stat1, Rgs1, Capg, Spi1, Irgm2, Cd274, H2ac4, Tifab, Lyz2, Ltb, Lcp2, Pla2g7, LOC100038947, 4933412A08Rik, Ptpn6, Ifi205, Cyth4, Gbp2b, Oasl2,
Epsti1, Dok3, Cd300ld5, H2bc14, Mrpl27, Fyb1, Cd53, Fgr, Cd72, Traf1, Ly6a, Dpys, Samhd1, Otulinl, Milr1, Spn, Ly6e, Ciita, H1f5, Clec4a2, H2-T25, Fcgr3, Ptpn22, Sh3bp2, Tigit,
Gbp5, Rac2, Tlr9, H1f1, Lilrb4b, Stap1, Tap1, Vav1, Lair1, Lpcat2, Arhgap15, Sting1, C1rb, Tlr2, Acp5, BC094916, Ifi208, Fgf6, Ccr5, Grap2, Gbp6, Gvin4, Rnase6, Stat4, Gsap,
Ifi202b, Irgm1, Myo1g, H3c8, Cd4, BC061237, Ptprc, H2bc23, Gpr65, Wfdc17, Csf3r, Il7r, Prkcd, Hpse, Mcm6, Mcoln2, Lgmn, Nmi, Slc15a3, H2-T10, B2m, Psme2, Knl1, Id2, Arhgap30,
Klrc1, Gatm, Oas1b, Ly86, H3c10, Ly9, Phf11d, Ifi35, Bcl2a1a, Hcls1, Igkv6-23, Siglece, H2-Ab1, Nckap1l, H2ac10, Tasl2, C1qtnf3, Ifi44, Tapbpl, Itgal, Fcgr1, Slfn4, Apobec1, H2-Ea, Siglec1,
Ikzf1, Clec4b1, Ctse, Timp1, Casp4, Kif23, Phf11a, Gzma, Clec9a, BC147527, Nfkbiz, Fcgr2b, Ms4a6c, Gm12250, H2-K2, Ccl2, Slfn8, Ikbke, Gimap7, Mthfd2, Il2rg, Ifi209, Ms4a7, Tnfrsf1b, Scimp,
Xaf1, Batf2, Tex24, Igkv10-96, Alox5ap, Slamf7, Napsa, Igkv6-15, Rad51, Arhgap4, Mctp2, Cd180, Itgb7, Krr1, Irf8, Anln, Cxcr3, AF251705, Tnc, Evi2a, Prkcb, Parp12, Mki67, Lgals3, Slc11a1,
H2-Q5, Ifi47, Lyz1, Myo1f, Itgax, Il1b, D17H6S56E-5, Hck, Mmp25, Sirpa, Tmem229b, Ctsz, Gbp9, Gbp2, Gm12185, Clec4n, Sla, Naip5, Rigi, Gm4841, Trim14, Cyp2d10, Asns, Myc, Col3a1,
Lilrb4a, Lilra6, Rasgrp1, P2ry10, Pycr1, H2-Eb1, Fgd3, Il2rb, H3c6, Kif22, Gpr31b, Tmsb10, Aldh1a2, Lacc1, Tasl, Pirb, Clec7a, Prnd, Gpr18, Itgb2, Tap2, Naip2, Cd44, H2-Q1, P2ry6,
Tnf, Rgs10, H2ac7, Kynu, Rcan1, Sell, Sh2d1b1, Psme2b, Coro1a, Slfn9, Serpina3h, Slfn1, Ccr2, Tgtp1, Unc93b1, Mpeg1, Adam8, H2-T23, Rnf213, 9930111J21Rik2, Ptn, A530040E14Rik, H2bc13, H2-Q8, Ms4a6b,
Cotl1, Oas1a, H2-M3, Gzmb, Gbp4, H2ac15, Bst2, Ncr1, Uba7, Irf9, Laptm5, Dock10, Bin2, Havcr2, Psat1, Fcer1g, C3, Soat1, Ccl5, Plek, Gbp3, Fndc1, Zfp1000, Prex1, Lst1,
Ncf1, Lat, Ifit3, Nlrc5, Calhm6, Fpr1, Gimap3, Gpr174, Il21r, Tlr13, Gpr141, Trim30a, Ctss, Gbp11, Gdf15, Bcl2a1d, C1s2, Ifit3b, H2bc3, Pira11, Cxcl10, H2-Q7, Irf7, Usp18, Iigp1c,
Gbp8, Lck, Casp1, Tpx2, Atp8b4, H2-T22, Clec4a3, Cfp, Ms4a4c, Tex52, HIST1H2AP, Pak1, Pltp, Oas3, Igsf6, Ctsw, Ska3, Uhrf1, Cx3cr1, Fxyd5, H2-Aa, Ptprj, Naaa, Dpep2, H2-T24,
Vcpkmt, Ifih1, Mx1, AB124611, Isg15, Cd3e, H2bc7, Cxcl9, Il10ra, Mefv, Cd3g, Ctsc, Arrb2, Kcnab2, Arhgap45, AW112010, Lrrc25, C4a, Racgap1, Fpr2, Gsta5, Neurl3, Irf5, H2ac23, Ckap2,
Selplg, Themis2, Pik3r5, Ipcef1, Sash3, Cd68, Dcpp1, Ddit3, Runx1, Csf2rb, Dlgap5, Clec12a, Bcl2a1c, Cfb, Gm7609, Plac8, Nfam1, C1s1, Fasn, Traf3ip3, Fhl1, Rtp4, AI504432, H3c3, Pld4,
Ccl7, Pik3ap1, Cd48, Il18rap, H2-Q2, Nkg7, Klra2, Gsta1, Clec4e, Ccl3, Adgrg5, Rassf5, Cxcr6, Tlr8, Lpxn, Cd74, Pilra, Cxcl11, Trim30e-ps1, Lmnb1, Slc7a5, Lcp1, Tyrobp, Aldh18a1, Kif21b,
Cd2, Tlr1, Ifit2, Ifi27l2a, Ifit1, H2-L, Cybb, Nuf2, Gpr171, C1qb, Eif2ak2, Tnfaip8l2, H2-DMa, Msr1, Themis, Serpina3f, Itga4, Klrb1f, Fcgr4, Psmb10, Ccr7, Spp1, Abra, Aoah, Herc6,
Cilp, Ifi30, Cd8a, BC023105, Dock2, Zc3h12d, Pira2, H3c11, Arhgdib, Or10x4, Ccl8, Tmem106a, Adgre1, Inpp5d, Mx2, Pik3cg, C3ar1, Slamf9, Adgre4, Chac1, Cd84, Ikzf3, Bst1, Bub1b, Cxcl16,
H2-K1, H3c14, Ms4a6d, Spon2, Tbxas1, H2-DMb2, H2-Q6, Ccl12, Cd300ld, Cd52, Itgam, Arhgap9, Ccna2

Down-regulated or lower (87):
4930486L24Rik, 4933416I08Rik, A530016L24Rik, Acad12, Adh1, AI593442, Airim, Angpt1, Aqp1, Bpifa1, Ca4, Cdh19, Ces1a, Ces1d, Cfd, Ciart, Cntfr, Cntn6, Cpa3, Cyp2b10, Cyp2e1, Dbp, Ddit4, Defb5, Dtwd2,
Ephb3, F3, Fah, Fbp2, Fbxw24, Fhl5, Gm5617, Gstm7, Hamp, Hmgcs2, Hp, Ifit1bl2, Igkv5-43, Ivd, Izumo3, Kcnq4, Kcnv2, Klk1b9, Krtap9-22, Lgi1, Lrg1, Mgl2, Mir151, Mir29c, Mir690,
Mttp, Myot, Ogdhl, Or12d12, Or5m11b, Or5t15, Or5w1, Or7g31, Pah, Pfkfb1, Plin5, Prlr, Prrg1, Rasl10a, Retsat, Scd4, Scn4a, Serpinb9d, Slc22a3, Slc40a1, Snord115, Snord116, Snord68, Snord87, Sord,
Spock2, Tfrc, Tgfbr3, Tmem186, Trabd2b, Trp53rkb, Vmn1r178, Vmn1r2, Vmn1r24, Vmn2r78, Vwa3a, Zim1

Study: GSE35182
